Organism: Homo sapiens
Source: Enrichr library LINCS L1000 Chem Pert
Set type: genes differentially expressed after treatment with a drug or compound
Resource: https://clue.io/

Up-regulated or higher (65):
ADD3, ADH5, ALG8, AQP1, ARIH1, ASRGL1, ATP2B1, ATP2C1, C11orf71, C2CD5, C5, CCDC30, CCDC59, CCL25, CCR9, CDH3, CEP76, CES2, CNOT4, COCH, COPS7B, COPS8, CPD, CREB1, CYP3A43,
CYP51A1, DCAF10, DEFB1, EDA2R, ETHE1, FBXO9, FOXRED2, GABBR2, HTR2C, HTR3A, HTR5A, IL13RA1, ITGA7, KAT6A, MAGI1, MNAT1, NAV2, NOP14-AS1, NPEPL1, NQO2, OGT, PKLR, PPP1R14B, PRCP, PRDM5,
PREPL, RIMS2, RNASEH2A, RPA1, RREB1, SERPINB13, SLC27A3, SLC38A6, SLC5A6, SNCA, TOR1AIP1, TRIM13, WASHC3, YIPF1, ZZEF1

Down-regulated or lower (30):
ABHD2 ADA ADAMTS2 AKR1C3 ALDH6A1 ANGPT2 B4GALT7 CCNL2 CD320 CLTB COPS8 COPZ2 DDOST DKK3 DSG2 DUSP7 EED ELAC2 ENTPD6 ESRRA GPAA1 HNRNPH2 HSPH1 LMX1B MELK
MYLK SGF29 STAT3 TRAPPC13 ZNF862

Gene list: CPC009 A549 6H-BRD-K75477256-10.0
